Sapanisertib_CHP-212
Homo sapiens, Harmonizome dataset Tahoe Therapeutics Tahoe 100M Perturbation Atlas

Sapanisertib perturbation in CHP-212 cell line (Tahoe Therapeutics)

Set type: drug perturbation
Association: gene-drug perturbation associations by differential expression of gene following drug perturbation
Measurement: gene expression by RNA-seq

Increased expression (100):
- AKAP12 (A-kinase anchoring protein 12)
- GBE1 (1,4-alpha-glucan branching enzyme 1)
- NRG1 (neuregulin 1)
- NALF1 (NALCN channel auxiliary factor 1)
- HSP90B1 (heat shock protein 90 beta family member 1)
- REV3L (REV3 like, DNA directed polymerase zeta catalytic subunit)
- NDRG1 (N-myc downstream regulated 1)
- HSP90AB1 (heat shock protein 90 alpha family class B member 1)
- LIMCH1 (LIM and calponin homology domains 1)
- P4HB (prolyl 4-hydroxylase subunit beta)
- RPL37A (ribosomal protein L37a)
- CENPF (centromere protein F)
- HSP90AA1 (heat shock protein 90 alpha family class A member 1)
- RPS3 (ribosomal protein S3)
- PABPC1 (poly(A) binding protein cytoplasmic 1)
- ATXN1 (ataxin 1)
- ASPH (aspartate beta-hydroxylase)
- RPS12 (ribosomal protein S12)
- NFAT5 (nuclear factor of activated T cells 5)
- MEF2A (myocyte enhancer factor 2A)
- GDF15 (growth differentiation factor 15)
- TANC2 (tetratricopeptide repeat, ankyrin repeat and coiled-coil containing 2)
- CPED1 (cadherin like and PC-esterase domain containing 1)
- LSAMP (limbic system associated membrane protein)
- TOP2A (DNA topoisomerase II alpha)
- CDH10 (cadherin 10)
- AGAP1 (ArfGAP with GTPase domain, ankyrin repeat and PH domain 1)
- MCL1 (MCL1 apoptosis regulator, BCL2 family member)
- VIM (vimentin)
- P4HA1 (prolyl 4-hydroxylase subunit alpha 1)
- PCBP2 (poly(rC) binding protein 2)
- HELZ (helicase with zinc finger)
- RBPJ (recombination signal binding protein for immunoglobulin kappa J region)
- SOS1 (SOS Ras/Rac guanine nucleotide exchange factor 1)
- HMGA2 (high mobility group AT-hook 2)
- EXOC4 (exocyst complex component 4)
- SMYD3 (SET and MYND domain containing 3)
- IGFBP3 (insulin like growth factor binding protein 3)
- VEGFA (vascular endothelial growth factor A)
- KCNMA1 (potassium calcium-activated channel subfamily M alpha 1)
- STC1 (stanniocalcin 1)
- MAML2 (mastermind like transcriptional coactivator 2)
- MDGA2 (MAM domain containing glycosylphosphatidylinositol anchor 2)
- SLIT2 (slit guidance ligand 2)
- MACF1 (microtubule actin crosslinking factor 1)
- DPH6 (diphthamine biosynthesis 6)
- LINGO2 (leucine rich repeat and Ig domain containing 2)
- GOLGA4 (golgin A4)
- DCAF7 (DDB1 and CUL4 associated factor 7)
- CDH13 (cadherin 13)
- IGF2 (insulin like growth factor 2)
- ST6GALNAC3 (ST6 N-acetylgalactosaminide alpha-2,6-sialyltransferase 3)
- PTPRM (protein tyrosine phosphatase receptor type M)
- RPL35A (ribosomal protein L35a)
- AKAP13 (A-kinase anchoring protein 13)
- SEPTIN9 (septin 9)
- RAD51B (RAD51 paralog B)
- ZSWIM6 (zinc finger SWIM-type containing 6)
- ENO1 (enolase 1)
- ASH1L (ASH1 like histone lysine methyltransferase)
- ASCC3 (activating signal cointegrator 1 complex subunit 3)
- NREP (neuronal regeneration related protein)
- NPM1 (nucleophosmin 1)
- KCNIP4 (potassium voltage-gated channel interacting protein 4)
- DIAPH2 (diaphanous related formin 2)
- TIMP3 (TIMP metallopeptidase inhibitor 3)
- SPTBN1 (spectrin beta, non-erythrocytic 1)
- UBR5 (ubiquitin protein ligase E3 component n-recognin 5)
- RPL31 (ribosomal protein L31)
- RPS8 (ribosomal protein S8)
- SLITRK6 (SLIT and NTRK like family member 6)
- CCDC88A (coiled-coil and HOOK domain protein 88A)
- DACH2 (dachshund family transcription factor 2)
- PTMA (prothymosin alpha)
- PDE4D (phosphodiesterase 4D)
- FAM13A (family with sequence similarity 13 member A)
- EEF2 (eukaryotic translation elongation factor 2)
- DTNA (dystrobrevin alpha)
- HNRNPA1 (heterogeneous nuclear ribonucleoprotein A1)
- ZNF638 (zinc finger protein 638)
- NAP1L1 (nucleosome assembly protein 1 like 1)
- HILPDA (hypoxia inducible lipid droplet associated)
- BCAT1 (branched chain amino acid transaminase 1)
- ENAH (ENAH actin regulator)
- COPA (coat protein complex I subunit alpha)
- TCF12 (transcription factor 12)
- PLAT (plasminogen activator, tissue type)
- ACTG1 (actin gamma 1)
- PGK1 (phosphoglycerate kinase 1)
- GULP1 (GULP PTB domain containing engulfment adaptor 1)
- IGF2BP3 (insulin like growth factor 2 mRNA binding protein 3)
- ERRFI1 (ERBB receptor feedback inhibitor 1)
- SLC25A37 (solute carrier family 25 member 37)
- ESYT2 (extended synaptotagmin 2)
- LPP (LIM domain containing preferred translocation partner in lipoma)
- INTS6 (integrator complex subunit 6)
- GPRC5A (G protein-coupled receptor class C group 5 member A)
- PHLDA1 (pleckstrin homology like domain family A member 1)
- ZNF292 (zinc finger protein 292)
- BNIP3 (BCL2 interacting protein 3)

Decreased expression (100):
LGR5 TPST1 DDX5 HIF1A COL1A1 RIGI RNF213 COL3A1 GAPDH SP100 FRMD4A AKT3 LPIN1 CD55 GLCCI1 ADAMTS9 DSCAM ARID5B SIK2 TANC1 NRP1 TENT5A NEK7 KLHL13 THBS1
WAC AOPEP PARP14 STAT1 PLPP1 YWHAZ MX2 PDE10A MBD5 IFI16 FAM107B HAS2 PDE3A PDZRN3 KLF7 HAND2 TLE4 ANTXR1 YME1L1 KDM3A ELF2 ZFC3H1 GPCPD1 TCF7L2 H1-0
FOXO3 IRS1 RBMS3 GATAD2B STOX2 RUNX1T1 AHNAK TRIO NPEPPS GRK5 ZFR OGA ANKRD17 HNRNPA2B1 SH3BP5 MALT1 STRN3 MX1 NPLOC4 CCND1 RBM25 OLA1 MAP1B DDX60L ZMYM2
RAB21 MARCHF6 H3-3B HNRNPU RBM39 NCOA7 ARHGAP5 PAN3 GNG2 RAB2A PAXBP1 TPM1 PCNX1 STAT3 HNRNPH1 LONRF2 PHF3 NEO1 BCAS3 NAA50 ICE1 GAB2 NAMPT PITPNB FKBP10
